Organism: Homo sapiens
Source: Enrichr library LINCS L1000 Chem Pert
Set type: genes differentially expressed after treatment with a drug or compound
Resource: https://clue.io/

Up-regulated or higher (52):
AAK1, ADCY1, AIMP2, ARMH3, ASPH, CDYL, COLGALT2, DNAH3, DNTTIP2, EIF4B, ERG, FSD1, GATA3, HUNK, IL16, IPO9, ITGB3, ITSN1, KATNA1, KDELR2, L1CAM, LAMP2, MLNR, MYCBP2, NPEPL1,
NPRL3, PLEKHH3, PLXDC1, PODXL, PPP1R14B, PRKX, PSORS1C2, REEP4, RELB, RFPL2, RPA1, RPL18, RREB1, SFRP1, SLC22A1, SLC29A1, SLC38A7, SOD2, SOS2, SPINK2, SPPL2B, SQLE, SRC, SRGN, STX1A,
VEGFA, ZNF407

Down-regulated or lower (49):
- BABAM2 (BRISC and BRCA1 A complex member 2)
- HELLS (helicase, lymphoid specific)
- CPNE3 (copine 3)
- ABCA5 (ATP binding cassette subfamily A member 5)
- GAPDH (glyceraldehyde-3-phosphate dehydrogenase)
- ATP2A3 (ATPase sarcoplasmic/endoplasmic reticulum Ca2+ transporting 3)
- GABRP (gamma-aminobutyric acid type A receptor subunit pi)
- GUF1 (GTP binding elongation factor GUF1)
- TPD52L2 (TPD52 like 2)
- HELZ (helicase with zinc finger)
- SLC1A4 (solute carrier family 1 member 4)
- CALY (calcyon neuron specific vesicular protein)
- CIB2 (calcium and integrin binding family member 2)
- PRKAR1A (protein kinase cAMP-dependent type I regulatory subunit alpha)
- C6orf62 (chromosome 6 open reading frame 62)
- CD53 (CD53 molecule)
- LOC220594
- ADGRD2 (adhesion G protein-coupled receptor D2)
- CMPK1 (cytidine/uridine monophosphate kinase 1)
- ADCY2 (adenylate cyclase 2)
- PRKAR1B (protein kinase cAMP-dependent type I regulatory subunit beta)
- RAB11B (RAB11B, member RAS oncogene family)
- DOCK9 (dedicator of cytokinesis 9)
- FKBP1A (FKBP prolyl isomerase 1A)
- COPS8 (COP9 signalosome subunit 8)
- CMAS (cytidine monophosphate N-acetylneuraminic acid synthetase)
- NALF2 (NALCN channel auxiliary factor 2)
- CYB5B (cytochrome b5 type B)
- PIK3C2B (phosphatidylinositol-4-phosphate 3-kinase catalytic subunit type 2 beta)
- EIF2B3 (eukaryotic translation initiation factor 2B subunit gamma)
- NPY (neuropeptide Y)
- NTRK2 (neurotrophic receptor tyrosine kinase 2)
- CD33 (CD33 molecule)
- NR3C1 (nuclear receptor subfamily 3 group C member 1)
- BBX (BBX high mobility group box domain containing)
- ASF1A (anti-silencing function 1A histone chaperone)
- CDC42BPA (CDC42 binding protein kinase alpha)
- ARHGAP25 (Rho GTPase activating protein 25)
- ZXDC (ZXD family zinc finger C)
- ZXDB (zinc finger X-linked duplicated B)
- FPR2 (formyl peptide receptor 2)
- PTPRJ (protein tyrosine phosphatase receptor type J)
- IPO7 (importin 7)
- GPX3 (glutathione peroxidase 3)
- ADCK2 (aarF domain containing kinase 2)
- ATP5PO (ATP synthase peripheral stalk subunit OSCP)
- NMT1 (N-myristoyltransferase 1)
- PPP1R17 (protein phosphatase 1 regulatory subunit 17)
- HEXA (hexosaminidase subunit alpha)

Set: CPC014 A375 6H-t018500-10.0
